ZBTB1
Homo sapiens, CM4AI KOLF21J CRISPRi Gene Perturbation Atlas, Harmonizome

Up-regulated genes (251):
ABCG2 ACSBG2 ACSL6 ADAT1 ADGRE3 ADGRF5 ADRA2A AKR7A3 AMER2 AMPH ANGPTL6 ANO3 ANXA1 APOBEC4 APOC2 AQP7B ARSF AZGP1 BCAT2 BDKRB1 BHMT2 BNIPL C16orf86 C22orf42 C4orf50
CACNB4 CATSPERZ CBFA2T3 CBX8 CC2D1B CCDC190 CCN6 CCR6 CCR7 CD300H CD80 CFAP126 CFHR4 CGA CHADL CHCT1 CHRNB2 CHRNB4 CKM CLCNKA CLDN9 CLRN1 COL15A1 COL23A1 COXFA4L3
CREM CRYBA4 CTSS CUTC CXCL13 DAPK3 DDN DDR1 DERL3 DEUP1 DLK1 DMRTB1 DMRTC2 DNAI3 DNASE1L2 DUSP8 DYDC1 DYNLRB2 DYNLT2B EFCAB3 EGR2 ELF4 EMP1 ERICH6 EXOC1L
F2 FAM131C FAM209B FAM240A FBP2 FBXO34 FIBP FOXR1 FZD1 GARIN1A GATA2 GJD3 GLT6D1 GPR21 GRAP GRK7 GRM5 GYPB HAVCR1 HBA1 HIC1 HPD HTRA4 IGFL3 IGSF10
IL2RB ISLR ITIH6 KCNJ15 KCNJ18 KCNK4 KCNQ1 KLF2 KLHL35 LAMTOR2 LCT LMNTD1 LMO1 LRRC24 LRRC31 LSP1 MAGEB1 MAGEB17 MAP3K6 MAPK11 MED22 MEIOC MGP MMEL1 MMP17
MOS MPP1 MRPS28 MS4A4A MUCL1 MYBPHL MYH6 MYH7 MYOT NDUFA11 NDUFA8 NELFE NFIA NLRP3 NOTCH2NLB NPIPA8 NPIPB15 NPIPB8 NT5C1A NXNL1 OASL OR1B1 OR4D1 OR52E4 OR6N1
OR9Q1 OTOF OTOP1 P2RY13 PAG1 PCDH12 PCDH19 PCDHB9 PCDHGB3 PCDHGB4 PDCL PF4 PGA5 PIK3R6 PITPNM1 PLCZ1 PLGLB2 PNMA2 PNMA3 PPRC1 PROX2 PRPH2 PRR4 PSG9 PTCD1
PTH RASL10A RASSF10 RBP4 RD3 RNASEL RNF224 SAMD4A SCIN SCRT1 SELENOO SERPINB3 SHCBP1L SIGLEC9 SIRPB2 SLC13A2 SLC19A2 SLC25A14 SLC25A52 SLC35G5 SLC4A3 SLC52A1 SLC9C2 SLCO2A1 SMAD1
SMIM35 SMYD3 SOCS4 SORL1 SOX18 SPANXB1 SPINK4 SPINT2 SPMAP1 SPN SRPK3 STOML3 STRBP TAF7L TAS2R31 TBC1D10B TBC1D10C TEKT2 TEKTIP1 TEKTL1 TEX13C TH THSD1 THTPA TLCD1
TMEM233 TMEM40 TMEM88 TMIGD3 TMPRSS13 TNF TNPO3 TP53BP1 TRAPPC8 TRIM7 TSPAN32 TSSK6 TTC36 TTYH2 UBE2L5 UCP1 VTI1A WFDC8 WT1 ZACN ZAR1 ZCCHC12 ZFYVE21 ZNF575 ZNF705D
ZNF837
